Organism: Homo sapiens
Source: Enrichr library LINCS L1000 Chem Pert
Set type: genes differentially expressed after treatment with a drug or compound
Resource: https://clue.io/

Up-regulated or higher (26):
C14orf132, CCND1, CDC42BPA, CDCP1, COL15A1, CP, DDIT4, DLK1, DNAJA3, ENPP1, EPB41L3, GALNT2, GPER1, MECOM, PCOLCE, PPP1R3C, PROM1, RALGDS, SATB1, SLC16A3, TCFL5, TIMM22, TMC5, TXNIP, VAV3,
XYLT1

Down-regulated or lower (41):
SCGB2A2, IGL, AQP3, ID2, EDN1, PCCB, ID4, FAR2, PMAIP1, MMP1, ZYX, ADRB2, IFI27, TARP, CENPU, CRIM1, BTG1, ARID5B, IGKC, GATA3, ALCAM, NEFL, GPNMB, FASN, NEDD9,
HLA-DRA, NFKBIA, SRGN, JCHAIN, DDX3Y, GCH1, POLE2, LMCD1, HPGD, ATF3, DAAM1, NPY1R, RHOB, EIF1AY, TFF1, SPP1

Gene list: LJP005 HS578T 3H-CYT387-1.11
